Gene set: CPC002 VCAP 24H-isorotenone-10.0
Species: Homo sapiens
Database: Enrichr library LINCS L1000 Chem Pert
Set type: genes differentially expressed after treatment with a drug or compound
Resource: https://clue.io/

Up-regulated or higher (31):
- ADGRG1 (adhesion G protein-coupled receptor G1)
- AFF1 (ALF transcription elongation factor 1)
- ASB8 (ankyrin repeat and SOCS box containing 8)
- CDK10 (cyclin dependent kinase 10)
- CEP104 (centrosomal protein 104)
- CEP57 (centrosomal protein 57)
- CLCNKB (chloride voltage-gated channel Kb)
- CXCL2 (C-X-C motif chemokine ligand 2)
- DKFZP434A062 (uncharacterized LOC26102)
- DLGAP2 (DLG associated protein 2)
- DOCK9 (dedicator of cytokinesis 9)
- DPF2 (double PHD fingers 2)
- DTX2 (deltex E3 ubiquitin ligase 2)
- EPHX2 (epoxide hydrolase 2)
- FGFR3 (fibroblast growth factor receptor 3)
- FUBP1 (far upstream element binding protein 1)
- GYG2 (glycogenin 2)
- HESX1 (HESX homeobox 1)
- IFNW1 (interferon omega 1)
- IL12A (interleukin 12A)
- IL16 (interleukin 16)
- IPO9 (importin 9)
- KAT7 (lysine acetyltransferase 7)
- KAZALD1 (Kazal type serine peptidase inhibitor domain 1)
- KHDRBS3 (KH RNA binding domain containing, signal transduction associated 3)
- NPDC1 (neural proliferation, differentiation and control 1)
- PARD3 (par-3 family cell polarity regulator)
- PPP2R5D (protein phosphatase 2 regulatory subunit B'delta)
- PRY (PTPN13 like Y-linked)
- SOX11 (SRY-box transcription factor 11)
- TMEM97 (transmembrane protein 97)

Down-regulated or lower (29):
- APC2 (APC regulator of Wnt signaling pathway 2)
- APRT (adenine phosphoribosyltransferase)
- ARHGEF18 (Rho/Rac guanine nucleotide exchange factor 18)
- ATP2B2 (ATPase plasma membrane Ca2+ transporting 2)
- ATRX (ATRX chromatin remodeler)
- BTD (biotinidase)
- CA12 (carbonic anhydrase 12)
- CDC42 (cell division cycle 42)
- CDH17 (cadherin 17)
- CENPS (centromere protein S)
- CGRRF1 (cell growth regulator with ring finger domain 1)
- COPS8 (COP9 signalosome subunit 8)
- CTSS (cathepsin S)
- DSP (desmoplakin)
- DTL (denticleless E3 ubiquitin protein ligase adapter)
- ELK4 (ETS transcription factor ELK4)
- HAX1 (HCLS1 associated protein X-1)
- IGFBP1 (insulin like growth factor binding protein 1)
- IGFBP2 (insulin like growth factor binding protein 2)
- ILK (integrin linked kinase)
- JAG2 (jagged canonical Notch ligand 2)
- KIFC3 (kinesin family member C3)
- LINC03124 (long independently transcribed non-coding RNA 3124)
- PDIA6 (protein disulfide isomerase family A member 6)
- PLEKHJ1 (pleckstrin homology domain containing J1)
- PLSCR1 (phospholipid scramblase 1)
- RAB11B (RAB11B, member RAS oncogene family)
- RELB (RELB proto-oncogene, NF-kB subunit)
- RRN3 (RNA polymerase I transcription factor RRN3)
